GSE82032 3 V 1 TRAMETINIB HUMAN
Homo sapiens, Enrichr library RummaGEO DrugPerturbations 2025

Study: GSE82032
Set type: genes differentially expressed after treatment with a drug or compound
Resource: https://rummageo.com/

Up-regulated or higher (918):
A2ML1 ABAT ABCA12 ABCD1 ABHD4 ABHD6 ABLIM2 ACAA1 ACD ACHE ACKR2 ACOT1 ACOT9 ACP2 ACSL1 ACSS3 ACVR1C ADAMTS1 ADAMTS14 ADAMTS9 ADCY2 ADGRG1 ADHFE1 ADPRH ADRA2A
ADRB2 AGAP3 AGRN AIG1 AJUBA AKAP6 AKR1A1 AKR1B15 ALCAM ALDH1B1 ALDH3B1 ALOX5 ALPG ALPP ALS2CL ANKRD33B ANXA11 ANXA4 ANXA6 ANXA8L1 AP1M2 AP1S3 AP2A1 AP5B1 APCDD1L
APOBEC3A_B APOBEC3F APOL2 APOL6 AQP3 AQP4 ARHGAP28 ARHGEF3 ARHGEF37 ARHGEF7 ARK2N ARMCX3 ARMCX6 ARNT2 ARSI ASAH1 ASAP3 ASS1 ATF3 ATF5 ATL1 ATOSB ATP13A4 ATP13A5 ATP2C1
ATP6AP1 ATP6V0D1 ATP6V0E1 ATP6V1E1 B2M B3GNT5 B3GNT7 B3GNT8 B3GNT9 B4GALT1 BAIAP2 BCL2L2 BCO1 BDNF BHLHE40 BICDL2 BLVRB BMAL2 BMP1 BPGM BSDC1 BTC BTG1 BTG3 BTN3A1
C17orf107 C17orf58 C1orf116 C1orf185 C1orf210 C21orf91 C2CD2L C3 C4orf33 C4orf36 C5AR1 C6orf132 C6orf89 CA13 CALB2 CALCB CALML5 CASK CASP10 CCDC102B CCDC159 CCDC174 CCL28 CCN5 CD151
CD24 CD59 CD81 CD82 CD9 CDA CDC42BPG CDH15 CDH5 CDKN1C CDKN2A CDKN2B CDPF1 CDR2L CEACAM19 CELF4 CERCAM CFB CFLAR CGN CGNL1 CHFR CHIC1 CHMP4C CHODL
CHPF CHST15 CHSY3 CIART CKB CLDN4 CLDN7 CLDN8 CLIC3 CLIC5 CLIP4 CLU CMPK2 CNOT12 CNTNAP2 COBL COL16A1 COL18A1 COL6A1 COL6A2 COMMD3 COXFA4L3 CPE CPEB2 CPNE4
CRABP2 CRB3 CRELD1 CRYAB CRYBG2 CSRP1 CTF1 CTHRC1 CTIF CTNND2 CTSA CTSS CTTNBP2NL CXCL1 CXCL10 CXCL11 CXCL16 CXCL5 CXorf49B CYBRD1 CYGB CYP4B1 CYP4F3 DAGLA DAPK3
DAPP1 DCAF5 DCLK1 DDA1 DDIT4 DDR1 DDX60L DEGS1 DENND1C DENND3 DEPP1 DGKA DHX58 DIPK2A DLG1 DMRT2 DMRTA1 DNAJB2 DNAJB9 DNAJC15 DNTTIP1 DOK7 DSE DSG1 DSG3
DTNA DTX4 DUOX1 DUSP12 DUSP8 DVL1 DYNC1LI2 EDIL3 EFNB2 EHF ELF3 ELF5 ELL3 EML2 EMP1 ENPP4 ENPP5 ENTREP1 ENTREP2 EOLA1 EOLA2 EPB41L4A EPB41L4B EPS8L1 ERAP1
ERG28 ERICH2 ERICH5 ERMAP ERP27 ETFRF1 EVPLL EZR FABP5 FAM114A1 FAM174A FAM81B FBLIM1 FBXO3 FBXW10B FDPS FGFBP1 FGFRL1 FGR FHIT FKBP7 FKBP9 FLAD1 FLII FMO4
FNDC1 FOLR2 FOXI1 FOXN2 FRK FRS2 FST FSTL3 FTCDNL1 FUT1 FUT2 FUT3 GAA GAB3 GABRP GADD45A GADD45B GADD45G GALNT18 GALNT6 GALNTL6 GANC GAS6 GATA6 GCNT1
GCNT2 GDPD1 GKN1 GLMP GLP2R GLYATL2 GPC1 GPR108 GPR12 GPR132 GPR155 GPR37L1 GPR87 GPRC5A GPRIN2 GPX8 GRINA GRN GSN H2BC12 H2BC4 H2BC5 H3C7 H4C15 HACD1
HCST HDAC11 HEBP1 HEBP2 HERC6 HERPUD1 HES2 HGSNAT HHIPL2 HLA-B HLA-C HLA-DQB2 HLA-E HLA-F HMCN2 HMGCL HMOX1 HOMEZ HRK HRNR HS3ST5 HSD17B14 HSPB3 HSPB8 HTR1D
HYCC2 ICA1 ICAM5 IDO1 IDS IFFO2 IFI16 IFI6 IFIH1 IFIT5 IFITM3 IFNL2 IGFBPL1 IGFL1 IGFL2 IGSF8 IGSF9 IL13RA1 IL17RC IL32 IL34 IL4I1 ILDR1 INAVA INPP4A
INTS5 IPO13 IRF1 IRF6 IRF9 ISG20 ITFG1 ITGA3 ITGA5 ITGAM ITGB1 ITGB3 ITGBL1 ITPKC IVL JARID2 JDP2 JPH2 JUN JUP KCNB1 KCNG1 KCNH8 KCNK12 KCNK15
KCNMB1 KCNN4 KCTD11 KCTD13 KDM7A KIAA0319L KLF5 KLHL22 KLK5 KLK6 KLK8 KRT1 KRT14 KRT16 KRT17 KRT18 KRT23 KRT31 KRT4 KRT5 KRT6A KRT6B KRT7 KRT8 KRT81
KRTAP2-3 LAD1 LAMA1 LAMB3 LAMC2 LAPTM4A LATS2 LEPROT LGALS3 LGALS3BP LGALSL LGI2 LGMN LGR6 LIMD1 LIMK2 LIMS1 LIMS2 LIMS4 LIPH LLGL2 LMBR1 LMTK3 LONP1 LOX
LPAR5 LRRC10B LRRC20 LRRC7 LRRC8A LRRN2 LURAP1L LY6G6C MAB21L4 MACC1 MAF MAFB MAL2 MAN1B1 MAN2B1 MAN2B2 MAP3K10 MAP3K13 MAP3K8 MAP7D1 MAPKAPK2 MAPRE2 MARCKSL1 MARVELD1 MATN2
MATN3 MB MB21D2 MEAK7 MED15 MELTF MERTK METAP2 MFAP5 MFSD1 MFSD11 MFSD12 MFSD6 MIEF2 MINK1 MISP MLLT3 MMP14 MMP17 MMP19 MMP24 MMP25 MMP7 MOB3C MPZL1
MPZL3 MRAS MSI1 MSMO1 MSTO1 MTM1 MTURN MTUS1 MUC1 MUC15 MUC20 MUC3B MVP MXD1 MXRA5 MYCBP2 MYCN MYD88 MYL9 MYLK MYO1B MYO1G MYO5B MYO6 MYOM1
MYOZ1 MYRF MYRFL NAALADL2 NAB2 NADSYN1 NALCN NALF1 NAPEPLD NAT8 NCK1 NCOA4 NCSTN NDEL1 NDFIP2 NDRG2 NECTIN1 NECTIN4 NEURL3 NFE2L1 NFKBIA NHSL3 NID1 NIPAL2 NLRC5
NLRP1 NMI NMNAT2 NPEPPS NPNT NPR1 NR2F2 NT5C2 NTN1 NUDT16 OCLN OPHN1 ORMDL3 OS9 OSER1 OSGIN2 OTUD7A OVOL1 OXTR PADI2 PALLD PAQR5 PARD3B PARP10 PARP12
PARP9 PBXIP1 PCBP4 PCDH1 PCDH8 PDLIM1 PDLIM2 PDLIM4 PDZK1IP1 PEA15 PGBD5 PHLDA3 PI3 PIGB PIGM PKHD1 PKP1 PLA2G4C PLAAT1 PLAAT4 PLAUR PLBD2 PLCD1 PLD2 PLD4
PLD5 PLEKHA1 PLEKHA6 PLEKHG1 PLEKHG6 PLK2 PLS3 PNKD PNPLA3 PODXL2 POLR2J3 POLR3GL PON2 PORCN POU2F3 POU3F1 POU6F1 PPBP PPCS PPIC PPP2R5B PRDM16 PRKAB2 PRKAR2B PRMT2IP
PROKR2 PROM1 PRORP PROS1 PRPF38B PRR15L PRRG2 PRSS8 PRXL2A PSEN2 PSG5 PSG8 PSKH1 PSMB10 PSME1 PTGS2 PTH1R PTK2B PTPRM PXDNL PXMP2 RAB11FIP5 RAB25 RAB32 RAB3IP
RABGGTA RAP2B RASIP1 RASSF3 RBFOX2 RCAN1 REEP1 RETSAT REXO2 RFX5 RGMA RHOB RHOQ RHOV RIMS4 RIN2 RIN3 RIPK2 RNASE1 RNASEK RNASET2 RNF141 RNF215 RNFT1 ROS1
RRAGC RSAD2 RTL8C RTN4RL2 RTP3 RUBCN RUSC2 RYR3 S100A13 S100A14 S100A9 S100P SAA2 SACK1E SCARA5 SCARB2 SCD5 SCEL SCGB1D1 SCN3B SCN9A SCO2 SDC4 SDCBP2 SEC22B
SECTM1 SEL1L3 SEMA4F SEMA7A SERINC2 SERPINB1 SERPINB2 SERPINB5 SERPINB6 SERPINB7 SERPINB8 SERTAD3 SEZ6L2 SFTPA2 SFTPD SFXN3 SGK1 SH3TC1 SHFL SHISAL1 SIAE SIL1 SLC12A4 SLC15A2 SLC16A5
SLC16A9 SLC20A2 SLC22A23 SLC25A23 SLC27A1 SLC28A1 SLC28A3 SLC29A3 SLC35A3 SLC35E1 SLC37A1 SLC38A7 SLC39A8 SLC44A2 SLC50A1 SLC6A9 SLC8B1 SLC9A2 SLC9A9 SLPI SMIM10L2B SMPD1 SMPDL3B SNAI2 SNAP23
SNX21 SNX33 SOWAHB SP6 SPARC SPINK6 SPINT1 SPOCD1 SPOCK2 SPOP SPRR1B SPRR2D SPRR2E SPRYD3 SPTLC3 SRD5A1 ST14 ST6GAL1 STAP2 STAT2 STAT6 STBD1 STIM1 STK38L STOML1
STX11 STX12 STX19 SUCO SUGT1 SULF2 SUN1 SUSD2 SUSD6 SYNE4 SYNGR2 SYNPO SYNPO2L SYT1 SYT14 TACC2 TACSTD2 TAGLN TAPBP TAPBPL TARS3 TAX1BP3 TBC1D9 TCIM TCN2
TENT5B TFAP2A TGM1 THNSL2 TICAM1 TIMM10B TIMP2 TINAGL1 TINF2 TJP2 TLR3 TM4SF1 TM7SF2 TMBIM1 TMC4 TMC5 TMCC2 TMCC3 TMCO4 TMEM102 TMEM127 TMEM132A TMEM150A TMEM167A TMEM185A
TMEM217 TMEM267 TMEM41A TMEM43 TMEM45A TMEM63B TMEM79 TMOD1 TMOD3 TMUB2 TNFAIP1 TNFSF15 TNFSF9 TNIP1 TNK1 TNNI3 TNNT2 TOGARAM2 TP53I3 TP53INP2 TPCN1 TPM1 TPPP TPRA1 TRADD
TRAF1 TRAF4 TREML2 TRIM16 TRIM38 TRIM5 TRIML2 TRPM4 TRPV6 TSC22D3 TSPAN1 TSPAN17 TSPAN18 TSPAN31 TTPAL TTYH1 TUFT1 UAP1L1 UBE2L6 ULK1 UNC5A UNC93B1 UPK3BL1 UPK3BL2 USP40
USP43 USP54 VAMP4 VAMP5 VANGL2 VGLL1 VGLL3 VGLL4 VPS18 VPS33B VSIG10 VSIR VSNL1 VTCN1 VWA5A WDR45 WFDC12 WFDC3 WNT10A WNT7A WNT9A XKR9 YIF1A YIPF1 YIPF3
ZBTB47 ZBTB7B ZDHHC18 ZDHHC9 ZFAND5 ZFAND6 ZFP36L2 ZFP57 ZFP90 ZFYVE1 ZMYND15 ZNF260 ZNF333 ZNF396 ZNF561 ZNF827 ZNRF2 ZSWIM8

Down-regulated or lower (1267):
AADAT, ABCA13, ABCB9, ABCG1, ACBD7, ACER3, ACOD1, ACOT7, ACOXL, ACTL6A, ACTMAP, ACYP1, ADAM11, ADCY8, ADD2, ADGRE5, ADGRG6, ADISSP, ADORA2B, AEBP2, AFAP1L2, AFG2A, AGBL5, AGPAT5, AHCY,
AKAP1, ALDH7A1, ALYREF, ANAPC11, ANAPC15, ANKMY1, ANKRD28, ANLN, ANO1, ANP32B, ANP32E, AP1S2, APIP, APOO, ARC, ARHGAP11A, ARHGAP19, ARHGAP39, ARHGEF39, ARL4C, ARL6, ARL6IP1, ARL6IP6, ARMC6, ARRB1,
ARSJ, ASB1, ASF1B, ASPM, ASRGL1, ASXL1, ATAD2, ATAD5, ATG5, ATP23, ATP2B1, ATP8B3, ATRIP, AURKA, AURKB, AZIN1, B4GALNT1, B4GAT1, BANF1, BARD1, BARX2, BAX, BBIP1, BCKDK, BCL2,
BCL2L12, BIN1, BIRC5, BLM, BMAL1, BMP2K, BORA, BRCA1, BRCA2, BRD1, BRD3OS, BRD4, BRD8, BRIP1, BRIX1, BRME1, BRMS1L, BSG, BTBD6, BTN3A3, BUB1, BUB1B, BUB3, BUD13, C11orf86,
C1QL1, C21orf58, C2CD4A, C2orf69, C4orf46, C5, C9orf40, CABLES1, CACHD1, CALHM2, CALM2, CALM3, CALML4, CAMK4, CARHSP1, CASC3, CBR3, CBX1, CBX2, CBX3, CBX5, CCDC138, CCDC18, CCDC34, CCDC74A,
CCDC74B, CCDC77, CCNA2, CCNB1, CCNB2, CCNE1, CCNE2, CCNF, CCNG1, CCP110, CD320, CD44, CDAN1, CDC20, CDC25A, CDC25B, CDC25C, CDC45, CDC6, CDC7, CDCA2, CDCA3, CDCA4, CDCA5, CDCA7,
CDCA7L, CDCA8, CDH11, CDK1, CDK11B, CDK2, CDK2AP2, CDK4, CDK5RAP2, CDKN2D, CDKN3, CDT1, CEBPA, CELF1, CENPA, CENPE, CENPF, CENPH, CENPI, CENPK, CENPL, CENPM, CENPN, CENPO, CENPP,
CENPQ, CENPS-CORT, CENPU, CENPV, CENPW, CENPX, CEP120, CEP128, CEP131, CEP135, CEP152, CEP192, CEP250, CEP43, CEP55, CEP57, CEP57L1, CEP72, CEP78, CEP85, CEP89, CEP97, CERS2, CETN2, CETN3,
CFAP20, CFAP20DC, CFAP36, CFDP1, CHAF1A, CHAMP1, CHCHD2, CHCHD4, CHD6, CHDH, CHEK1, CHEK2, CHRAC1, CHRM4, CHTF18, CIAO2A, CIB2, CIDEB, CIP2A, CISD2, CKAP2, CKAP2L, CKAP5, CKS1B, CKS2,
CLN6, CLSPN, CMC2, CMSS1, CNKSR3, CNOT10, CNOT8, CNPY3, CNTLN, CNTRL, CNTROB, COA1, COIL, COL13A1, COMMD4, COQ3, COQ8A, CORIN, COX11, COX8A, CPAP, CPSF3, CPSF6, CRKL, CS,
CSE1L, CSNK1G2, CSRP2, CTCF, CTDSPL, CTDSPL2, CTNNAL1, CTNNBIP1, CTSV, CTU2, CX3CL1, CYB561, CYB5R5, CYP24A1, CYP4F22, CYSTM1, DARS2, DAZAP1, DBF4, DBF4B, DCK, DCTN3, DCTPP1, DDAH1, DDHD1,
DDIAS, DDTL, DDX20, DDX39A, DDX50, DEF6, DEK, DENND1A, DENND6A, DENR, DEPDC1, DEPDC1B, DERL3, DGKE, DHDDS, DHFR, DHPS, DHRS13, DHRS3, DHTKD1, DHX15, DIAPH3, DLGAP5, DLST, DMBX1,
DMWD, DNA2, DNAAF3, DNAH14, DNAJC9, DNER, DNMT1, DNMT3B, DONSON, DOT1L, DPCD, DPEP3, DPY19L2, DPYSL2, DPYSL5, DR1, DSCC1, DSN1, DTD1, DTL, DTX2, DTYMK, DUSP12, DUSP6, DUSP9,
DUT, DYNC2I2, DYNLT2B, E2F1, E2F2, E2F7, E2F8, ECT2, EEF1AKMT2, EEF1E1, EEPD1, EFHD1, EGR1, EHMT2, EIF2B3, ELL2, ELOVL2, EML4, ENKD1, ENOPH1, ENTHD1, ENY2, EPB41L2, EPHA2, EPN1,
ERCC6L, ERFE, ERI1, ERI2, ERI3, ERLIN1, ESCO2, ESPL1, ETF1, ETV4, EXO1, EXOSC5, EXTL2, EZH2, F12, FAAP24, FAM111B, FAM184B, FAM216A, FAM222A, FAM81A, FAM86B1, FANCA, FANCB, FANCC,
FANCD2, FANCE, FANCG, FANCI, FANCM, FARP1, FBF1, FBL, FBLN1, FBXO17, FBXO43, FBXO5, FBXW9, FDXR, FEN1, FIBP, FIGNL1, FIRRM, FJX1, FKBP3, FLOT2, FLRT2, FLT4, FMNL2, FMNL3,
FOSL1, FOXF2, FOXL1, FOXM1, FOXRED2, FRMD4A, FSCN1, FUBP1, FUZ, FZD1, FZD7, G2E3, GABBR2, GABRQ, GAMT, GAPDH, GAS2L1, GAS2L3, GEMIN4, GEN1, GGH, GINS1, GINS2, GINS4, GJD3,
GLB1L2, GLE1, GLOD4, GLS2, GMNN, GMPR, GMPS, GNB1L, GNB4, GNE, GOLT1A, GPAT3, GPC3, GPN3, GPSM2, GPX1, GRK2, GRK6, GRTP1, GSTCD, GSTO1, GTF2H2C, GTF3C4, GTSE1, GUCY1B1,
H1-10, H2AX, H2AZ1, H2AZ2, H3-3B, HACL2, HASPIN, HAT1, HAUS1, HAUS2, HAUS4, HAUS8, HDAC1, HDAC4, HDGFL2, HDHD5, HECTD2, HELLS, HIRIP3, HJURP, HLTF, HMCES, HMGA1, HMGA2, HMGB1,
HMGB2, HMGN1, HMGN2, HMGXB4, HMMR, HNRNPA0, HNRNPA1, HNRNPA2B1, HNRNPA3, HNRNPAB, HNRNPC, HNRNPF, HNRNPH3, HNRNPM, HNRNPR, HNRNPU, HNRNPUL1, HOMER3, HPRT1, HRAS, HROB, HS3ST3B1, HS6ST2, HSDL2, HSPA12A,
HSPA14, HYLS1, ICE2, ICMT, IDH3A, IFT22, IFT52, IFT56, IFT81, IGFBP4, IL12RB2, IL17RB, IL18, ILF2, ILF3, ILKAP, IMPA2, IMPDH2, INCENP, ING1, IPO5, IQCC, IQGAP3, IRAK2, IRS1,
IRX4, IRX5, ITCH, ITGA2B, ITGA6, ITGB3BP, JADE1, JADE2, JAG1, KANSL1, KATNA1, KBTBD2, KCNC4, KDM1A, KHDRBS1, KHDRBS3, KHK, KHSRP, KIAA0040, KIF11, KIF14, KIF15, KIF18A, KIF18B, KIF20A,
KIF20B, KIF22, KIF23, KIF24, KIF2C, KIF4A, KIF5C, KIFC1, KIFC3, KLHDC3, KLHL13, KLHL15, KLHL23, KLHL25, KLHL34, KLHL5, KMT5A, KNL1, KNSTRN, KNTC1, KRR1, KRTCAP3, KXD1, LAGE3, LBR,
LCK, LDLR, LDLRAD3, LHX2, LIMD2, LIN52, LIN54, LIN9, LIPE, LMNB1, LMNB2, LOXL3, LRIG1, LRIG3, LRP8, LRR1, LRRC45, LRRC61, LRRC8C, LRRCC1, LRWD1, LSM11, LSM14B, LSM2, LSM3,
LSM4, LSM5, LSM6, LSM7, LY6K, LZIC, MAD1L1, MAD2L1, MAD2L2, MALT1, MAMDC2, MANEA, MAP3K1, MAP3K20, MAP3K3, MAP4K1, MAPK8IP1, MASTL, MATR3, MAZ, MCM10, MCM3, MCM4, MCM5, MCM6,
MCM7, MCM8, MCMBP, MCUB, MDC1, MED30, MEIOC, MELK, MEPCE, MIS18A, MIS18BP1, MKI67, MLH1, MLLT1, MLST8, MLXIPL, MMACHC, MMD, MMS19, MMS22L, MNX1, MOK, MPHOSPH9, MRE11, MRGBP,
MRPL11, MRPL41, MRPL48, MRPL53, MRPS27, MRPS6, MSANTD3-TMEFF1, MSH6, MT1F, MT1X, MT2A, MTBP, MTFP1, MTFR2, MTHFD1, MTMR12, MTMR14, MTMR2, MTPAP, MXD3, MYBL1, MYBL2, MYC, MYEF2, MYEOV,
MZT1, NAP1L1, NAP1L4, NASP, NBPF3, NCAM1, NCAPD2, NCAPD3, NCAPG, NCAPG2, NCAPH, NCAPH2, NCS1, NDC1, NDC80, NDE1, NDUFS3, NDUFS8, NEDD1, NEIL3, NEK2, NEK6, NELFB, NELFCD, NEMP1,
NEURL1B, NFKBIZ, NFYB, NGEF, NHEJ1, NIF3L1, NINJ2, NLE1, NMRAL1, NOG, NONO, NPAT, NPHP4, NPM3, NPR2, NRF1, NRGN, NRM, NSA2, NSD2, NSMCE4A, NT5DC2, NTHL1, NUAK1, NUBP2,
NUCB2, NUCKS1, NUDC, NUDT1, NUDT15, NUDT21, NUDT4, NUDT5, NUF2, NUP107, NUP153, NUP188, NUP35, NUP54, NUP62, NUP62CL, NUP85, NUSAP1, NXT2, OBP2B, ODF2, OIP5, ONECUT1, ORAI2, ORC6,
OSR1, OTULINL, PABIR2, PABPC4, PADI3, PAGR1, PAICS, PAIP2, PAK4, PALM2AKAP2, PAQR3, PARK7, PARP1, PARPBP, PAX6, PAXIP1, PAXX, PBK, PCF11, PCID2, PCLAF, PCNA, PCTP, PDE10A, PDE3B,
PDE4A, PDGFC, PDIK1L, PDRG1, PDS5B, PDSS1, PDZD2, PEMT, PER2, PEX10, PFDN2, PFKFB3, PFKP, PGF, PHC2, PHF13, PHF19, PHF7, PHLDA1, PHPT1, PHTF2, PIF1, PIGK, PIH1D1, PIM2,
PIMREG, PITRM1, PKMYT1, PKN3, PKP4, PLAGL2, PLAT, PLEKHF1, PLEKHS1, PLK1, PM20D2, PMEPA1, PMM1, PNRC2, POC1A, POGLUT3, POLA1, POLA2, POLD1, POLD3, POLE, POLE2, POLE3, POLE4, POLK,
POLR1B, POLR1E, POLR2D, POLR3H, POP7, POPDC3, PPIE, PPIH, PPM1G, PPP1CA, PPP1CC, PPP2R3B, PPP2R5D, PPP3CB, PPP5C, PPY, PRC1, PRDM1, PRELP, PRIM1, PRIM2, PRIMA1, PRKCA, PRLR, PROB1,
PROC, PRPF38A, PRPS2, PRR11, PRSS23, PRTFDC1, PSIP1, PSMA2, PSMC3IP, PSMG2, PSPC1, PSRC1, PTEN, PTGER4, PTGES3, PTMA, PTS, PTTG1, PUSL1, PXMP2, PYCR3, QKI, QRFPR, QTGAL, RAB33B,
RAB3B, RAC2, RACGAP1, RAD18, RAD21, RAD23A, RAD51, RAD51AP1, RAD51C, RAD51D, RAD54B, RAD54L, RADIL, RADX, RANBP1, RANGAP1, RAPGEF5, RASGRF1, RASSF1, RAVER1, RB1, RBBP7, RBM12, RBM14-RBM4, RBM17,
RBM26, RBM38, RBM47, RBMX, RCCD1, RCN3, RCOR2, RDM1, RECQL4, REEP4, REV1, REXO5, RFC2, RFC3, RFC5, RFX2, RGS12, RGS14, RGS19, RGS3, RGS7, RHEBL1, RHNO1, RIBC2, RIC8B,
RIPPLY3, RMI1, RMI2, RMND1, RMND5A, RNASEH2A, RNASEH2B, RNF138, RNF157, RNF169, RNF26, RNPS1, RPA3, RPAP3, RPGRIP1L, RPIA, RPL14, RPL22, RPL35, RPL39L, RPLP2, RPS10-NUDT3, RPS6KA5, RPSA, RRM1,
RRM2, RSBN1L, RSL1D1, RTKN2, RTN3, RTTN, RUMY4, RUVBL1, RUVBL2, RWDD1, S100A2, S1PR3, S1PR5, SAAL1, SAC3D1, SACK1D, SAE1, SAFB, SAMD1, SAP30, SAPCD2, SARS2, SASS6, SAXO6, SCAF4,
SCML2, SCNN1B, SCNN1G, SCRIB, SEH1L, SEM1, SENP1, SEPHS1, SEPTIN3, SERPINE2, SERTAD4, SETD1A, SFMBT1, SFPQ, SFRP1, SFXN2, SFXN4, SGO1, SGO2, SH2D4A, SH3TC2, SHCBP1, SHISA2, SINHCAF, SIVA1,
SIX1, SIX2, SKA1, SKA2, SKA3, SLBP, SLC16A14, SLC19A1, SLC20A1, SLC25A15, SLC25A17, SLC25A21, SLC25A40, SLC25A5, SLC27A5, SLC29A1, SLC2A4RG, SLC30A3, SLC35F2, SLC38A2, SLC43A2, SLC44A1, SLC46A3, SLC47A1, SLC6A15,
SLC6A6, SLCO4A1, SMARCB1, SMARCC2, SMC1A, SMC1B, SMC3, SMC4, SMC5, SMYD3, SNAPC1, SNRNP40, SNRPA, SNRPB, SNRPB2, SNRPD2, SNRPE, SNRPF, SNTB2, SNUPN, SNX5, SNX9, SP8, SPA17, SPAG5,
SPATA33, SPC24, SPC25, SPDL1, SPIDR, SPINDOC, SPRED1, SPRED2, SPRY2, SPRY4, SPTB, SREBF1, SRGAP2, SRGAP2B, SRGAP2C, SRP9, SRPK1, SRSF1, SRSF10, SRSF3, SRSF4, SSBP4, SSNA1, SSRP1, SSX2IP,
ST3GAL1, ST3GAL5, STK35, STK39, STMN1, STMN3, STOML2, SUMO2, SUPT16H, SURF2, SUV39H1, SUV39H2, SUZ12, SYCP2, SYNGAP1, TACC3, TAF15, TAF1A, TAF1B, TAF4, TAF4B, TAF9, TAFA4, TARDBP, TATDN2,
TBC1D31, TBCD, TCF19, TCF7, TCHP, TCOF1, TCTN2, TDP1, TDRD3, TEAD4, TEDC1, TENT4A, TEX10, TEX15, TEX30, TFAM, TFAP4, TFB1M, TFB2M, TFDP1, TFR2, THAP11, THAP7, THAP9, THG1L,
THOC6, THOP1, TICRR, TIFA, TIMELESS, TIMM13, TIMP1, TIPE1, TIPRL, TK1, TKT, TLN2, TLX1, TMEM100, TMEM106C, TMEM108, TMEM14B, TMEM170A, TMEM231, TMEM243, TMEM38B, TMEM39B, TMPO, TMX1, TMX4,
TNFRSF10D, TNNT1, TONSL, TOP1MT, TOP2A, TOPBP1, TP73, TPP2, TPX2, TRA2B, TRAF3IP3, TRAIP, TRAM2, TRDMT1, TRIB2, TRIM28, TRIM59, TRIP13, TRMT112, TROAP, TSEN2, TSFM, TSLIG3B, TSNAX, TTF2,
TTK, TTR, TUB, TUBA1B, TUBB4B, TUBG1, TUBGCP2, TUBGCP3, TXNDC16, TXNRD2, TYMS, TYRO3, U2AF1, U2SURP, UBA2, UBAC1, UBALD2, UBASH3B, UBE2C, UBE2S, UBE2T, UBL4A, UBR7, UBTF, UCK2,
UGP2, UHRF1, UHRF2, UNG, UQCC3, USP1, USP13, USP21, USP37, UXT, VDAC1, VDAC3, VIM, VKORC1, VRK1, WDHD1, WDR35, WDR5, WDR54, WDR62, WDR76, WDR90, WEE1, WNK3, WRAP53,
XPO1, XRCC1, XRCC2, XTBD1, XYLB, YBX2, YBX3, YEATS4, YWHAH, ZBTB12, ZBTB39, ZDHHC20, ZGRF1, ZMYM1, ZMYND10, ZMYND11, ZMYND8, ZNF101, ZNF114, ZNF165, ZNF217, ZNF22, ZNF239, ZNF318, ZNF367,
ZNF395, ZNF488, ZNF496, ZNF511, ZNF519, ZNF569, ZNF584, ZNF620, ZNF684, ZNF689, ZNF695, ZNF721, ZNF83, ZNRF1, ZWILCH, ZWINT, ZYG11A
